Organism: Homo sapiens
Source: Harmonizome dataset NIBR DRUG-seq U2OS MoA Box Gene Expression Profiles
Set type: drug perturbation
Association: gene-drug perturbation associations by differential expression of gene following drug perturbation
Measurement: gene expression by RNA-seq

Increased expression (65):
FAU, UBC, S100A2, RPS27, RPL38, UQCR11, RPS3, S100A6, LGALS1, PSMB3, RPS21, RPS29, TMSB10, POLR2L, RPLP2, ROMO1, NDUFA11, RPSA, MT2A, RPL18A, PSMB6, RNF181, RPL37, ATP5F1E, RPL28,
S100A9, GADD45GIP1, MZT2A, MT1E, C19orf33, GSTO1, MZT2B, RPL35A, COX6A1, BLVRB, PSMA7, UBL5, RPS19, PSMA5, RNASEH2C, NDUFS7, RPL37A, RPL31, UQCRQ, RPS15, RPS18, RPS9, ANXA2, COX6B1, LRRC75A,
NDUFA2, UBA52, ETFB, FTL, PSME2, C12orf57, RPS5, ATP5MF, NDUFB10, RPL41, UXT, ELOB, RPLP0, LAGE3, YIF1A

Decreased expression (55):
- RPL11 (ribosomal protein L11)
- NFKBIA (NFKB inhibitor alpha)
- LRRC37B (leucine rich repeat containing 37B)
- RXYLT1 (ribitol xylosyltransferase 1)
- RBPJ (recombination signal binding protein for immunoglobulin kappa J region)
- DNAJC11 (DnaJ heat shock protein family (Hsp40) member C11)
- UBAP2 (ubiquitin associated protein 2)
- KRT81 (keratin 81)
- MYL6 (myosin light chain 6)
- TARDBP (TAR DNA binding protein)
- PPM1G (protein phosphatase, Mg2+/Mn2+ dependent 1G)
- MCM3 (minichromosome maintenance complex component 3)
- SPG21 (SPG21 abhydrolase domain containing, maspardin)
- ZNF740 (zinc finger protein 740)
- TLN1 (talin 1)
- HNRNPA2B1 (heterogeneous nuclear ribonucleoprotein A2/B1)
- ESYT1 (extended synaptotagmin 1)
- CMTM3 (CKLF like MARVEL transmembrane domain containing 3)
- KIF5B (kinesin family member 5B)
- IFNGR1 (interferon gamma receptor 1)
- TOR1B (torsin family 1 member B)
- EPHB6 (EPH receptor B6)
- CDC20 (cell division cycle 20)
- MAGED1 (MAGE family member D1)
- POTEF (POTE ankyrin domain family member F)
- ALDH9A1 (aldehyde dehydrogenase 9 family member A1)
- INTS5 (integrator complex subunit 5)
- PPP2R1A (protein phosphatase 2 scaffold subunit Aalpha)
- ATP6V0C (ATPase H+ transporting V0 subunit c)
- SERPINH1 (serpin family H member 1)
- VPS72 (vacuolar protein sorting 72 homolog)
- SAV1 (salvador family WW domain containing protein 1)
- GOLGA4 (golgin A4)
- APEX1 (apurinic/apyrimidinic endodeoxyribonuclease 1)
- DAG1 (dystroglycan 1)
- NUTF2 (nuclear transport factor 2)
- COL1A1 (collagen type I alpha 1 chain)
- PRPF19 (pre-mRNA processing factor 19)
- USP21 (ubiquitin specific peptidase 21)
- ZMPSTE24 (zinc metallopeptidase STE24)
- FHL2 (four and a half LIM domains 2)
- ARF1 (ARF GTPase 1)
- HNRNPAB (heterogeneous nuclear ribonucleoprotein A/B)
- DHX57 (DExH-box helicase 57)
- RNF11 (ring finger protein 11)
- SPARC (secreted protein acidic and cysteine rich)
- NONO (non-POU domain containing octamer binding)
- STYXL1 (serine/threonine/tyrosine interacting like 1)
- EIF3B (eukaryotic translation initiation factor 3 subunit B)
- RMDN3 (regulator of microtubule dynamics 3)
- HRNR (hornerin)
- SEZ6L2 (seizure related 6 homolog like 2)
- FEN1 (flap structure-specific endonuclease 1)
- EXT2 (exostosin glycosyltransferase 2)
- PRAME (PRAME nuclear receptor transcriptional regulator)

Gene list: PA-64-LE28_10uM
Dose=10uM, BN-82451, Lipid Peroxidation Inhibitors;Cyclooxygenase (COX) Inhibitors;Antioxidants;Sodium Channel Blockers targeting PTGS1, PTGS2, SCN1A, SCN2A, SCN3A (Novartis, 9905090)
Link: https://pubchem.ncbi.nlm.nih.gov/compound/9905090
